Set: troglitazone DB00197 rat GSE21329 sample 2834
Species: Rattus norvegicus
Database: Enrichr library Drug Perturbations from GEO
Study: GSE21329
Set type: genes differentially expressed after treatment with a drug or compound
Resource: http://www.ncbi.nlm.nih.gov/geo/

Up-regulated or higher (198):
Slc38a2, Gapdh, Acaca, Anxa2, Rhob, Fhl1, Cyp4b1, Ca5b, Eef1g, mt-Cytb, Tpt1, Cd36, mt-Nd1, Plaat3, Ucp3, Retreg1, Mgst1, Gabarapl1, Tspo, Fbxo32, Dgat2, Rps6, Rps5, Taldo1, Rpl37a-ps12,
Ahnak, Lyz2, Tnnt1, Hbb-bt, Bcap31, Rpl3, LOC100360491, Thrsp, Rps23, Trim63, Tnni1, Ckm, Rps2, Pnpla2, Rps27, Ldhb, Sar1b, Cidea, Rps28, Eno3, Agpat2, Mpc1, Eef1a1, Rpl35, Rplp0,
Lpl, mt-Nd2, Tnnc1, Myh6, Rpl31, Prkar2b, Rps27a, Fkbp5, Xirp1, Slc25a1, Vegfa, Ckmt2, Fitm2, Ptma, Myl1, Rpl41, Hsp90aa1, Myoz2, Elovl6, Tnfrsf12a, Sdha, Vim, Ehd2, Id1, Rgcc,
Tcap, Hk2, Insig1, S100a11, Rad23a, Ctsl, Nr4a3, Me1, Rpl11, Pdk4, Hspb6, Cox8a, Ranbp10, Trarg1, Acta1, Gpx1, LOC100363838, B2m, mt-Co1, Ppia, Mknk2, Tkt, Fhl3, Adig, LOC257642,
Rbp4, Ca3, Rpl23, Hspa1a, Txnip, Fabp5, Nedd8, Fos, Fasn, Rps3, Hspa1b, Errfi1, Sult1a1, Rpl21, Ppp1r3c, Rpl5, Casq1, Rbp7, Pck1, Mmd, Rps19, Anxa5, Cox6a1, Actb, Ubc,
Hbbl1, Hspb7, Rpl32, Tsc22d1, Myh7, Sdc4, Uqcrq, Ftl1, Gpihbp1, Mgll, Mustn1, Nr4a1, Rpl27a, Retsat, Sncg, Ugp2, Scd, Ggta1, Myl3, G6pd, Actg1, Slc25a25, Tmsb4x, Plin4, Ubb,
Rps12, Acsl1, Eif4ebp1, Cat, Ifi27, Cryab, Hba-a3, Fabp4, Hmgcs1, Cox6a2, Smpx, Acly, Glul, Hsd17b12, S100b, Actn3, Cavin3, Anxa1, Hspb1, Tuba1c, Mt2, Myl6, Tm9sf2, Aldoa, Rplp1,
Pgam1, Mpz, Aqp7, Atp2a1, Zfp106, Angptl4, Gm2a, Tinagl1, Cdo1, Atf4, Hmgb1-ps33, Rpl36a, Csrp3, Rack1, Slc25a5, Myl2, Rps16, Cfd, Dhrs7c, Egr1, Ciapin1, Zfp36l1, Plekhf1

Down-regulated or lower (402):
Psmb5, Mgp, Atp5pd, Agl, Septin7, E2f6, LOC679475, Grb10, Smarcd3, Ryr1, Ddx1, Mfn2, Hsd17b10, Strap, Cd74, Atp5f1a, Coa3, Hras, Pdzrn3, Fyco1, Vcp, H19, Dnpep, Etfa, Nol3,
Atp1a2, Sparc, Ndufb3, Gnas, Serf2, mt-Nd3, Fermt2, Atp5pb, Ywhag, Mtfr1l, Coq9, Adss1, LOC100362049, Tmem38a, Ky, Kpna1, Isca1, Mtfr1, Kpna3, Dcun1d2, Rpl10, Col3a1, Macir, Slc25a4, Art1,
Ak1, Atp5f1e, Cmya5, Rab2a, Prnp, Fam89b, Hdac2, Pgam2, Ndufs5, Tnks2, Gabarapl2, Schip1, Mef2c, Asph, Scn1b, Sgca, Coa5, Lrrc14b, Chchd10, Map3k12, Prkaa2, Psmd2, Cox5b, Rps18, Acat1,
Sh3bp5, Rtn4, H2az1, Cd164, Gspt1, Ubac1, Rps15a, Timm23, Vdac2, Ndfip1, Spryd7, Strn3, Mss51, Ktn1, Ndufb6, Sars1, Idh3g, Mrpl3, Uqcrb, Nap1l4, Uqcrfs1, Macrod1, Ndufv1, Slc37a4, Ndufa6,
Pkia, Sspn, Polr2m, Paip2, Rps8, Vapa, Gatd3a, Calm1, Ampd1, Hnrnpdl, Fbp2, Nptn, Eif4g2, Six1, Naa50, Ppp1r14b, Mypn, Scn4b, Nedd4, Synpo2, Api5, Raf1, Uqcrc2, Atp5mk, Ola1,
Neu2, Prdx3, Phtf2, Eif1ax, LOC100912727, Idh3a, Uqcrc1, Ndufv2, Gpc1, Uqcr10, Serbp1, Bhlhe41, Ppp1r1a, Slc25a3, Cpe, Ppp3ca, Rbm3, Tmod4, Hnrnpa0, Tp53inp2, Ndufs1, Arf1, Phka1, Ube2g1, Bpgm,
Slc16a3, Got2, Hadhb, Ube2s, Pgm1, Oaz1, Bnip3, Tab2, Nexn, Pcnp, Ptp4a3, Chchd3, Trim35, Mybpc2, Trdn, Pebp1, Arl6ip5, Ubxn1, Tomm20, Coq8a, Ndufc1, Rps29, Mrpl11, Fam120a, Tnnc2,
Cdc42, Sypl1, Rpl13a, Mrpl27, Myh2, Mybph, Idh3b, Eif2s2, Kat2b, Pde4dip, Atp5pf, Adsl, Cyc1, Nnt, Thbs4, Fundc2, Srp14, Fabp3, Sdhd, Svil, Got1, Fbxo3, Cacna1s, Ndufs2, Rpl29,
Smim20, Eif4a2, Cnst, Morf4l1, LOC100912446, Uqcr11, Mb, Klhl31, Ankrd23, Rpl6, DDIT4L2, Cd81, Rpl26, Atp5mg, Ndrg2, Rab12, Pdlim3, Tfdp1, Nrap, Sem1, Abcc9, Ndufb11, Tatdn3, Phkb, Eif1,
Mrfap1, Psma6, Acadm, Tmem109, Col1a2, Eif3j, Rnf115, Mgst3, Pdhx, Ids, Pdcd5, Sumo2, Ptp4a2, Eif5a, Jph2, Pacsin3, Cacng1, Rad23b, Cops5, Pnrc2, Scoc, Metap2, Plpp7, Mapk12, Crat,
Ndufab1, Bpnt2, Ube2d3, Sdhb, Rpl9, Lgalsl, Csnk2b, Tecr, Emc4, Mdh2, Cox14, Atp5f1d, Etfdh, Laptm4a, Psma1, Atp5mf, Nek7, Akr1a1, Cox6c, Tcp1, Cox7b, Tsc22d3, Tpi1, Coa8, Kcmf1,
Rps2-ps42, Aqp1, Apoo, Nudt4, Atp5f1c, P4hb, Neb, Agtpbp1, Ilrun, Ldb3, Osbp, Mrpl42, Ppp3cb, Rab28, Sod2, Selenow, Tpm1, Ndufs6, LOC100910776, Abcf1, Pgk1, Pfkm, Ybx3, Sdhc, Park7,
Fh, Synm, Calm3, Coxfa4, Tfrc, Rhoq, LOC100360056, Spcs1, Hspa8, Oxr1, Psmb4, Sypl2, Sparcl1, Dusp3, Timm17a, Glo1, Spag9, Gsn, Col1a1, Vdac3, Cited2, Commd3, Ppm1a, Cox7a2, Adipor1,
Sucla2, Tuba4a, Ecpas, Unc45b, Ndufs7, Capza2, Mtmr2, Pabpc4, Klhl41, Acadl, Prdx1, Pdap1, Zfand6, Hadha, Alpk3, Ppp1cc, Alkbh3, Ldha, Morf4l2, Sos2, Ndufa12, Ndufa11, Gpi, Pvalb, Cs,
Etfb, Cox4i1, Tnnt3, Psmb2, Calm2, Gyg1, Rtn2, Timm8b, Dmpk, Fn1, Ciao2a, Ndufs3, Capzb, Sh3bgr, Mlip, Btbd1, Asb12, Trim72, Ndufc2, Smyd2, Vdac1, Itm2b, Micos10, Msi2, Acyp2,
Ank1, Pkm, Aldh1a1, Hsp90ab1, Chchd1, Ube2d1, Ogdh, Rps14, Pygm, Fmod, Prkcq, Tmem126a, Cd63, Slc4a1ap, Aco2, Apobec2, Psmb6, Fitm1, Prpf19, Cox6b1, Dnaja2, HBA1, Stim1, Nomo1, Dcn,
Fkbp3, Sod1
